BRD-A25569250_S1315_ASC_24.0_h_10.0_um
Homo sapiens, Harmonizome dataset LINCS L1000 CMAP Signatures of Differentially Expressed Genes for Small Molecules

Set type: small molecule perturbation
Association: gene-small molecule associations by differential expression of gene following small molecule perturbation
Measurement: gene expression by L1000 assay

Increased expression (17):
1060P11.3, CA2, CAMK2N1, CELF2, CPE, CRABP2, EMC2, GATA6, GLUL, GULP1, JAG1, KCTD12, PDGFD, PEG3, SCD, TRD, TRDV3

Decreased expression (46):
PTX3, NQO1, ITGA6, KRT7, MAP7, KIF20A, RPS11, AXL, ANXA6, SLC15A2, S100A6, PTTG1, UBE2C, SERPINE1, TYMS, TPX2, SLC7A1, ITGB5, PVALB, CD59, PFKP, CDH2, ANXA3, PODXL, COTL1,
CDK1, NME4, IFI6, CEACAM1, TJP2, UBE2S, TPM1, DKK1, SYNM, FOLR1, TM4SF1, CCNA2, BIRC5, FOSL1, RCAN1, CDC20, NNMT, CXCL8, IGF2BP3, UBE3C, CSRP1
